ECI1
Homo sapiens, CM4AI KOLF21J CRISPRi Gene Perturbation Atlas, Harmonizome

Up-regulated genes (205):
MRPL34, SIGLEC11, CHRNB3, SVBP, ADGRF1, DDC, HSPB9, STX11, LRFN1, H2BC8, C7orf57, SPDYE11, CCDC195, EEFSEC, WEE2, RPL39L, OR11A1, FOXE3, ACTR3C, CD180, MARCOL, PPP1R12B, SP6, DSPP, KANSL1L,
TSPAN32, CHRM1, ZNF337, BECN2, CAMTA2, DTHD1, TARM1, AGR2, TRIM77, PCDHGB1, HEATR9, IRF5, TBC1D28, APOC2, RNASE6, RHOXF2B, COA3, ZNF705A, DEFB124, KLK12, GALR2, GATA1, TBC1D23, HORMAD1, ECE2,
ABCA8, XAF1, MCM7, PARP12, CCDC154, KLRC3, RAB40B, GNG14, GSDME, YTHDF3, MAP3K2, GOLGA1, TYROBP, STMND1, CCNI2, OIT3, VAPB, OLAH, DRC5, HAS3, TACSTD2, PHKG1, ANKRD53, OR2A25, LHB,
GARIN5B, SYNGR4, PAX8, POLH, ANXA8, ESPNL, NRSN1, NDUFAF5, VWA2, S100A10, VWCE, PTP4A1, ATP5ME, POTEE, KCNC2, TAS2R1, FLRT2, IL1R1, ANKRD30A, NPAP1, ITGA10, SULT1A4, PAX3, CNGA3, REST,
CRH, ITGA11, A3GALT2, CDKN2A, GOLGA8K, OR2T8, SOX13, GALNT15, TREH, SMIM10, SSTR3, ADRA1B, ADTRP, SLITRK6, TBC1D10C, NPPA, SLC15A5, PRB4, MICALL1, GBP3, SERPINA10, SNX19, NDUFB9, ZNF729, SLC12A1,
CYP4A11, GMNC, FAM131C, VSTM1, CHIT1, KCNK9, SPDYE4, VASH2, UBE4B, EDN3, SCNN1B, B3GNT8, IFNK, PTCHD4, CDH5, CCR9, PTPN22, FAM171A1, DNAJB13, CD34, C11orf87, THSD4, BMP3, SSX1, CABYR,
RSPO3, RFLNB, MUSTN1, P2RX1, RRAD, MYLK2, MAP3K5, HNF4A, SERINC4, PTGER2, ASGR2, EXOC3, SAA4, ARL14EPL, GRK1, ADGRG1, KIAA0040, VASN, LCNL1, BLNK, SPDYE6, CIMIP2B, LYNX1, H1-6, EDAR,
TPSD1, CHAF1B, REELD1, UBR1, HGD, MARCHF8, GARIN6, TSPAN1, MAN2B1, SCGB3A1, GFI1B, SMIM26, ITGAD, RD3, SLC18A2, PMEL, CHODL, SLC52A1, DLX3, LOXL4, GINS1, ANGPTL6, DSG4, ATP13A5, SPMIP9,
GMFG, SKOR2, CCDC198, RPS19, ITK
